Gene set: CPC004 VCAP 24H-oxibendazole-10.0
Species: Homo sapiens
Database: Enrichr library LINCS L1000 Chem Pert
Set type: genes differentially expressed after treatment with a drug or compound
Resource: https://clue.io/

Up-regulated or higher (72):
PSME2 EIF4G1 OXA1L GPR25 KIFBP PIP4K2B SSTR3 ATM RPN1 FRAT2 DEGS1 SIKE1 HROB CENPA TFDP1 EVA1B CDHR1 SPINK2 WDR26 GTF2A1 GRK3 GFI1B GSTA1 APAF1 SNAPC3
BTN3A1 PRUNE1 CNTLN LYRM1 STAT5B EDA2R ARHGEF40 ATP5MJ H2BC4 RPL18 LAGE3 ARHGDIB CYP2D6 GUCA2B OXCT1 ERG28 SRC ZC2HC1C ANKRD27 TMEM258 ELMO1 SLC3A2 DNAJC4 FGFR2 COL5A1
ASB1 FGF18 ACOT13 CASP10 FRAT1 GPATCH3 GAP43 CD86 WASF3 CHIC2 CLDN9 RFPL2 CIC DAXX BABAM2 CD84 ATP9B CEP104 FERMT2 CDH18 CDKL5 PLXNA1

Down-regulated or lower (17):
DYNC1LI2, ICOS, HAVCR1, ARHGDIA, ENDOU, ZNF83, PPP1CC, TCF12, DOCK9, SLC25A4, DTNA, CARD8, MYCBP, SLCO5A1, TAPBPL, DCAF11, SMNDC1
